Organism: Mus musculus
Source: Enrichr library Drug Perturbations from GEO 2014
Set type: genes differentially expressed after treatment with a drug or compound
Resource: http://www.ncbi.nlm.nih.gov/geo/

Up-regulated or higher (172):
6430706D22Rik A1cf Aacs Abca3 Acnat2 Acsl1 Adipor2 Agl Agpat2 Ahnak Als2 Ap4m1 Arf5 Arhgap24 Arhgef19 Arl2bp Arl5a Asap2 Asns Atf4 Atxn1 Avpr1a B3galt1 BC004728 BC016495
Bcl6 Bdh1 Blvrb Bmal1 C1s1 Ca3 Cabyr Ccl25 Cdkn1a Ces3a Cib2 Clec4g Clpx Cmtm6 Csad Ctsc Ctsl Cyp1a2 Cyp26a1 Cyp2b10 Cyp2b9 Cyp2c29 Cyp2c37 Cyp7a1 Cyp8b1
D16Ertd472e Dbndd2 Ddc Ddx17 Dhx33 Dido1 Dusp1 Elovl3 Enho Ephx1 Ethe1 Fst G6pc1 Gfer Gm4952 Gm6559 Gna14 Gpn2 Gstm1 Gstm4 Gvin1 Hdhd3 Hhex Hmgcr Hmgcs1
Hsd17b2 Hsd17b7 Ifi47 Igfbp1 Igtp Il1b Inhba Insc Insig2 Lars2 LOC433778 LOC434218 LOC545743 LOC619973 LOC622469 LOC629480 LOC632269 LOC639633 LOC669327 LOC673589 LOC674340 LOC674536 Lrrc57 Meiob Metrn
Mid1ip1 Mkx Mme Mrps17 Mup7 Mvd Ncald Nceh1 Ndrg1 Nfe2 Npr2 Nrep Nrp1 Nudt7 Nxpe2 Pabpn1 Paqr9 Pcp4l1 Pcsk9 Pdilt Ppp1r10 Ppp1r3b Prxl2c Raet1a Rcan1
Rdh11 Rdh7 Rell1 Rfx4 Rmdn2 Rnf125 Rnf170-ps Rps23rg1 Rps27a Rrp12 Rtn4rl1 Sdr9c7 Serinc2 Serpina12 Serpina4-ps1 Sgk1 Sgpp1 Sigmar1 Slc17a8 Slc25a17 Slc25a25 Slc2a9 Socs2 Sowahb Spon2
Sqle Srebf2 Sucnr1 Sumo3 Tap2 Tfrc Tjp3 Tlcd2 Tob1 Trappc12 Trim30a Trp53inp1 Tsc22d1 Tsc22d3 Tubb2a-ps1 Ugt1a6b Ugt1a9 Unc13b Wnt2 Xist Zfp68 Zfp809

Down-regulated or lower (179):
1600014C10Rik, A1bg, Acad10, Acvr2b, Adgre1, Ahcy, Ahsp, Ak3, Akr1c19, Aldob, Apol11b, Aqp11, Arhgef26, Asb2, Ascl1, Baiap2l1, BC031353, Bdh2, C1qb, Camk2b, Ccng2, Cd209f, Cd44, Cd74, Cfp,
Chac1, Ciart, Cib3, Clic3, Cmss1, Coa4, Cotl1, Creld2, Cryl1, Cxcl1, Cyb561, Cyp2c39, Cyp2f2, CYP4A12, Cyp4a12b, Dedd2, Depp1, Eci3, Ehd3, Ehhadh, Eif4ebp3, Esm1, Etnppl, Eva1a, Fastkd3,
Fbxo31, Fcer1g, Fcgr4, Fchsd2, Fhit, Foxa3, Foxo1, Foxq1, Fpr2, G0s2, Gbp2b, Gde1, Gdf15, Gdpd3, Glrx, Gm4956, Gm7086, Gm8670, Gne, Golph3l, Gpcpd1, Gsta1, Gsta4, Gstt2, H2-Ab1,
H2-Eb1, Hba-a1, Hba-a2, Hbb-b1, Herpud1, Hsd17b4, Hspa1b, Hspa4, Hspa5, Htr1d, Hyi, Ifi30, Il6ra, Ivns1abp, Junb, Kcnk5, Klhl21, Kyat3, Lcn2, Lgals3, LOC667337, Lpin1, Lrg1, Lrrc28, Marco,
Mfsd2a, Mknk2, Mospd3, Mt1, Mtnr1b, Myo1e, N4bp2l1, Neat1, Necab1, Nnmt, Nr1d1, Nrg4, Oaf, Olfml1, Orm1, P2ry6, Pcbd1, Pck1, Per2, Phlda1, Plbd2, Pld4, Plekhf1, Plin5, Ppargc1b,
Pptc7, Prss8, Retreg1, Rhobtb1, Rnf186, Rusc2, S100a9, Saa4, Sardh, Sds, Sdc3, Sdf2l1, Sema4b, Serpina11, Slc15a4, Slc25a47, Slc41a2, Slc4a1, Slc8b1, Slco1b2, Snai2, Snai3, Snca, Socs3, Xdh,
Spata2l, Srd5a1, Srpk2, St3gal5, Stap2, Stat3, Stbd1, Sult1c2, Sult3a1, Sult3a2, Sult5a1, Susd6, Syne4, Syvn1, Tef, Tent5c, Timd4, Tm4sf4, Tmc5, Tmem68, Tpmt, Trib3, Tstd1, Txnip, Upp2,
Usp2, Zap70, Zbtb16, Zfp738

Gene set: probucol mus musculus gpl9526 gds3619 chdir
Study: GDS3619
